# HG-14-10-04

Organism: Homo sapiens
Source: Enrichr library LINCS L1000 Chem Pert Consensus Sigs
Set type: genes differentially expressed after treatment with a drug or compound
Resource: https://maayanlab.cloud/sigcom-lincs/#/Download

Up-regulated or higher (244):
A2M, AAMDC, ABCB1, ABCC5, ABLIM1, ADD3, ADGRG1, ADH1B, ADH1C, ADIRF, AIF1, AKT3, ALB, ALDH1L1, ALDH8A1, ALDOB, ANG, ANXA1, AOC1, AQP1, ARG1, ARL6IP1, ASS1, ATP5MC2, ATP9A,
BAMBI, BBOX1, BDH2, BHMT, BNIP3L, BSDC1, C1R, C1RL, C2CD5, C3, C7, CA2, CALCOCO1, CAMK2N1, CAMLG, CARHSP1, CCDC28A, CCN2, CDK14, CDKN1B, CEACAM5, CEACAM6, CEBPD, CES2, CFB,
CFI, CLDN10, CLEC2B, COX6C, CP, CPS1, CREBL2, CSRP2, CTSD, CX3CL1, CX3CR1, CXCL12, CXCL14, CYP4F3, DAB2, DACH1, DDAH2, DDB2, DEFB1, DEPP1, DHFR, DOK5, DPYD, DPYS, DPYSL2,
DPYSL3, DUSP6, EIF3F, EIF4B, EIF4EBP2, ELF3, ERBB2, FAM107A, FANCI, FBLN5, FBP1, FCGBP, FDPS, FMO3, FOXG1, FOXN3, FOXO4, FTO, FXYD2, GABARAPL1, GAS1, GAS6, GIMAP6, GLYAT, GNAS,
GOLPH3L, GPRC5B, GPX3, GPX4, GREM1, GRN, GSTA1, GYPC, HAO2, HBP1, HEY1, HMGB2, HMGB3, HMGCS1, HOPX, HSD17B11, HTRA1, ID4, IFI16, IFI27, IFITM1, IGF1R, IMPDH2, INAVA, INHBA,
INSM1, IRS2, ITM2B, JUND, JUP, KHDRBS3, KLK10, KLK5, KRAS, LAT2, LBH, LEPR, LGALS4, LIG1, LMO2, LSM5, LXN, LZTFL1, MARCKS, MEIS1, MMD, MMUT, MSLN, MSMO1, MUC16,
MYH10, NDRG2, NDUFA1, NDUFB1, NEBL, NFIB, NOP53, NPR1, NR2F6, NUP85, NUSAP1, OGDHL, PAH, PCK1, PCLAF, PDCD4, PDGFD, PDZK1IP1, PEG10, PELI2, PIK3IP1, PIM1, PIN4, PIPOX, PLAAT4,
PLEKHA5, PLG, PLSCR4, PNMA2, PNRC1, PPP2R2B, PRKAR2B, PROM1, PTX3, PXMP2, RALBP1, RAP2A, RARRES2, RCBTB2, RFTN1, RGS5, RIDA, RPL36, RPS27L, S100A14, SATB1, SCGB2A1, SCGB2A2, SCNN1A, SELENOP,
SERINC3, SGCE, SLC2A10, SLC4A4, SLCO4C1, SPARC, SPINK1, SPINK2, SPON1, SPSB3, SRSF5, TAL1, TBC1D4, TCF4, TF, TFPI2, TGIF1, THBS2, TLE1, TLE4, TMEM176A, TMEM176B, TMEM47, TMEM50A, TMOD1,
TMT1A, TNFRSF1A, TNFSF10, TOX, TPBG, TRIM29, TST, UBR7, UGT2B4, UQCRB, VCAM1, VPS4B, WDR45, WDTC1, WNK1, WT1, XPO7, YPEL1, ZFPM2

Down-regulated or lower (243):
ATIC POLR3B NLRP2 PLOD1 CTSH ASPH ORM1 PRAME ENPP2 ALDH18A1 SCYL3 STX1A TRIB3 FKBP14 MAGEB2 IL1RN HSPA4 CXCL2 EIF4G1 PIKFYVE S100A4 CUX1 NQO1 LGR5 THUMPD2
TRH PAK1IP1 RAB20 DDX21 CAV1 PDCD11 LMO4 TPD52 RIOX2 RRS1 UCHL5 CD38 COPS3 IDE SNAP25 SLC25A46 LEF1 GLRX3 E2F5 GPN2 TIMM17A PNO1 NELL1 PFKP SLC26A2
ACSL1 VRK2 MAPKAPK5 DNM1L STRN3 DUSP5 TBL2 C1QBP SPOCK1 COL9A3 NXN ADARB1 ATR CD48 NCAPD3 CADM1 IFT57 CAV2 ANXA3 COL4A6 RUVBL1 EGR1 TNFAIP8 PITRM1 RNASEH1
PGAM1 PCCB IDH3A STXBP6 TFRC VLDLR PLA2G2A PMP22 PPM1H GDE1 SLC7A6 NADK LPXN LGALS1 KLK2 STEAP1 HK2 MLLT11 CCP110 CXCL13 MMP9 CCR7 BAG2 ODC1 KCNK3
STK39 MYOF FAM216A PDE4DIP ASNS VWA1 TGFBI COMMD10 MAGEA3 UCK2 PRKAG2 PTP4A3 GLRX2 ME2 SVIL SRM MAGEA6 COL15A1 COG5 SPAG4 SERPINA1 GYG1 CCNE1 CXCL8 DUSP2
HPRT1 MAGEA4 PSMD14 ENOPH1 GPC1 SPP1 CD320 S100B MMP12 DIO2 TPD52L1 EREG PGC CCDC92 HIGD1A GPI CCDC86 ME1 WDR12 YME1L1 PFDN2 LDB3 ATF3 EEF1E1 DLX5
ZNF518A UXS1 TGFA ITGA6 SRPRB RAP1GDS1 TSR1 TMEM70 DKK1 SOCS1 CBX6 LRBA SERTAD2 GALNT7 SCARB1 COTL1 PRPSAP2 PRKCZ MTCL1 MSX1 CCL18 MRTO4 HSPB8 PHLDA2 TMED3
CREB3L2 GSPT1 CREB1 FOSL1 GALE CHST2 WSB2 MTX2 ANXA2 SSX1 CASP8 ZNF586 ELOVL5 FABP6 SLC2A6 DNAJA3 G0S2 MAGEA12 ITPR3 PSMD12 DNAJC10 PMM2 PENK TNC PTGDS
BCL2A1 MICALL1 INPP4B LTF EGR2 TIGAR CKB CPM MT1M IGHMBP2 PSMA4 IMP4 PRKRA CHKA CHORDC1 GDF15 RRP15 SHTN1 DES NME1 SEMA3C EEF1A2 SULT1C2 NEFH COL2A1
CKM KYNU SNX10 PTPRM ADO CKAP4 NAV3 DMXL2 DYNC1I1 VDAC1 EMP3 ACOT7 BNIP3 CDKN1A SOAT1 COL4A5 REV3L EDRF1
